# BC-86-PL11_1uM

Organism: Homo sapiens
Source: Harmonizome dataset NIBR DRUG-seq U2OS MoA Box Gene Expression Profiles
Set type: drug perturbation
Association: gene-drug perturbation associations by differential expression of gene following drug perturbation
Measurement: gene expression by RNA-seq

Dose=1uM, 2-[(Formyl-Hydroxy-Amino)-Methyl]-Heptanoic Acid [1-(2-Hydroxymethyl-Pyrrolidine-1-Carbonyl)-2-Methyl-Propyl]-Amide, Peptide Deformylase (PDF) Inhibitors;Mitochondrial Translation Inhibitors;Membrane Alanine Aminopeptidase (Aminopeptidase N) Inhibitors targeting ANPEP, PDF (Novartis, 443600)

Increased expression (5):
- RPL35 (ribosomal protein L35)
- C12orf57 (chromosome 12 open reading frame 57)
- CCT7 (chaperonin containing TCP1 subunit 7)
- RPLP1 (ribosomal protein lateral stalk subunit P1)
- NEFH (neurofilament heavy chain)

Decreased expression (2):
- POLR1B (RNA polymerase I subunit B)
- RHBDD2 (rhomboid domain containing 2)

Link: https://pubchem.ncbi.nlm.nih.gov/compound/443600
